# EFNA1

Organism: Homo sapiens
Source: Enrichr library LINCS L1000 CRISPR KO Consensus Sigs
Set type: genes differentially expressed after knockdown, knockout, mutation or overexpression of the named gene
Resource: https://maayanlab.cloud/sigcom-lincs/#/Download

Up-regulated or higher (247):
A2M ACACB ACAT2 ACD ACTG2 ADGRG2 ADO AGPAT5 AK4 AKAP8 AKR1B10 ALDH9A1 AMIGO2 ANGPTL8 APOA1 APOB ARG2 ARL5A ASAP1 ATAD2 ATP10D ATP6V1D AZGP1 BBX BCHE
BPHL BST2 BTK C4BPA C7 CALML5 CARHSP1 CAV2 CCL20 CCL21 CCND2 CD19 CD209 CD22 CD36 CD52 CDC20 CDSN CELF1 CFD CHD9 CHRDL1 CKAP2 CLEC2B COL4A6
CPE CRABP1 CRLF1 CST3 CST6 CTSA CTSC CXADR CXCL14 CXCL6 DBI DCPH1 DEFB1 DEFB4A DEGS1 DES DHCR7 DLK1 DNAJA3 DPYSL3 DSC1 DSG1 EGR2 EGR3 EIF5A
ENPP1 ERGIC2 ETFB ETS1 F2R FABP1 FBXO21 FGA FGB FGF13 FGFR1 FGG FKBP14 FLG FOXO1 FRZB GABRE GANAB GNA11 GOLGA8A GPX3 GRB14 GSTM3 GSTT1 HACD2
HAL HAPLN1 HAUS2 HELLS HHEX HLA-DPB1 HNMT HNRNPA3 HOMER2 HOPX HS2ST1 HSPA13 HTR3A IARS2 IGF1 IKBKE ISG15 ITGAV ITIH5 KCNK3 KLK8 KLRB1 KRT1 KRT2 KRT23
LCE2B LIMS1 LMO2 LPP LRRFIP1 LSM5 LY6G6C MAF MAGT1 MGP MICB MICU2 MMP2 MOAP1 MOB4 MPHOSPH8 MSMO1 MT1E MT1G MT1H MT1HL1 MT1X MT2A N4BP2L2 NCAM1
NDN NES NFIB NID1 NPIPB3 NR0B2 NSMAF NUDT9 NVL OSBPL11 OSBPL8 OSTM1 P4HB PAFAH1B1 PBX3 PCLAF PDE2A PDIA3 PDPK1 PDZK1IP1 PEBP1 PFKL PHF20 PIPOX PLAGL1
PLOD2 PPP1CB PPP1R1A PRDX2 PRKAR1A PRKCB PROM1 PSPC1 PTGER3 RABEP2 RAMP1 RARRES2 RBMS1 RBP1 RBP4 RDH11 REEP1 RGS5 RNF167 RPL36 RPS4Y1 RRM2 RTN2 RUFY3 S100A7
SAA4 SASH1 SC5D SCAND1 SCGB2A2 SCML1 SCUBE2 SDC2 SELENOP SFRP1 SH3BGRL SLBP SLC24A3 SLC5A6 SLC6A14 SLIT2 SLURP1 SMARCA1 SMARCD3 SMC1A SNAP23 SPINK2 SRP9 ST13 ST6GAL1
SYNM TFPI TGFBR2 TGFBR3 THOC2 TIA1 TMED5 TMEM123 TMEM45A TMSB15A TMT1A TMX1 TNFRSF10B TNFSF14 TUBA1A TXNDC9 UBR7 WASHC4 WT1 WWTR1 ZFP36L1 ZNF91

Down-regulated or lower (249):
ACOT13, ADA2, ADCY1, ADIRF, ADM, AEBP1, AGR2, AGTR1, AK1, AKR1C3, ALDH1A1, ALDH3A1, ALDH3A2, ALDH3B1, ALOX5AP, ANKRD6, ANXA1, ANXA3, AOC1, AQP3, AQP4, ASNS, AUTS2, BAG1, BASP1,
BEX3, BHLHE41, BMP7, BSCL2, CA9, CACNA1A, CAPN1, CAPNS1, CARMIL1, CCN3, CD14, CD177, CD9, CDH1, CEACAM8, CEBPD, CELSR1, CEMIP, CHAC1, CLDN10, CLDN7, COL5A1, COL6A3, COLEC12, COMMD3,
CPA3, CPD, CSTA, CTSD, CTSK, CTSZ, CYB5A, DACH1, DCUN1D4, DEPP1, DEPTOR, DIPK1A, DIRAS2, DKK1, DRC9, EDN1, EGFL6, EHF, EIF5, EMP1, EMX2, ENPP4, EPCAM, EPS8L2, ERAP2,
ERBB4, ESRP1, EYA2, F3, FAIM, FAM107A, FAM149A, FAP, FBN2, FBXL7, FEM1C, FGFR3, FIS1, FLOT1, FOXD1, FPR1, FTH1, FXYD3, GALNT12, GCLC, GFAP, GJA1, GLUL, GPER1, GPRC5A,
GRIA2, HBD, HMGCS2, HPGD, HPGDS, HSPA2, HSPB1, HTRA1, ID1, ID4, IGFBP4, IGFBP6, INHBA, IRF6, ITGAM, ITGB4, ITGBL1, IVNS1ABP, JPT2, KDELR3, KIFAP3, KLF5, KLF9, KRT13, KRT19,
KRT5, KRT6A, LGR5, LPAR1, LRRC15, LTA4H, LTBP1, LTF, MAGEA3, MALL, MAP3K5, MAP7, MARCKS, MECOM, MED24, MEIS1, MET, MICAL2, MLF1, MLLT3, MLPH, MMP12, MNAT1, MUC5B, MYB,
MYOF, NAMPT, NEBL, NEDD9, NID2, NMRK1, NR2F1, NUP62CL, P3H2, PAIP2B, PERP, PFKP, PGGHG, PIR, PLCB1, PLPPR4, PMP2, PPM1H, PPP1R15A, PRAME, PRTN3, PRUNE2, PTBP3, PTGS2, PTP4A1,
PTPRD, PUS7, RCAN1, RELB, RGCC, RGS10, RNASE1, RRAGA, RRS1, S100A2, S100A8, S100A9, S100P, SCN3A, SEL1L3, SERPINA1, SERPINB5, SH3BGR, SH3GL2, SIDT1, SIK1, SIRT3, SLC14A1, SLC16A4, SLC17A3,
SLC1A3, SLC2A1, SLC2A5, SLC7A5, SLPI, SNCA, SPINK4, SPINT2, SPP1, SPRED2, SPRY2, SRC, ST18, STAT5B, STC2, SUPV3L1, SYT1, TCN1, TFDP2, TFF1, THBS1, TIMM22, TIMP3, TMEM14A, TMEM176A,
TMEM176B, TMPRSS4, TNFAIP6, TNFRSF11B, TOX, TP53I3, TP63, TPD52L1, TPSAB1, TPSB2, TRIM29, TRIP6, TWIST1, UCHL1, VAV3, VCAM1, VOPP1, VSIG4, WDR41, XPO7, YWHAH, ZDHHC11, ZIC1, ZNF395
